BRD-K49434474
Homo sapiens, Harmonizome dataset LINCS L1000 CMAP Chemical Perturbation Consensus Signatures

Set type: small molecule perturbation
Association: gene-small molecule associations by differential expression of gene following small molecule perturbation
Measurement: gene expression by L1000 assay

Increased expression (54):
- ENOSF1 (enolase superfamily member 1)
- SELL (selectin L)
- MAT2A (methionine adenosyltransferase 2A)
- TPPP3 (tubulin polymerization promoting protein family member 3)
- MAST2 (microtubule associated serine/threonine kinase 2)
- MEOX1 (mesenchyme homeobox 1)
- CA5B (carbonic anhydrase 5B)
- CSRP1 (cysteine and glycine rich protein 1)
- APBB1 (amyloid beta precursor protein binding family B member 1)
- CCR7 (C-C motif chemokine receptor 7)
- VWF (von Willebrand factor)
- TLR4 (toll like receptor 4)
- ETV4 (ETS variant transcription factor 4)
- LSG1 (large 60S subunit nuclear export GTPase 1)
- FGFR3 (fibroblast growth factor receptor 3)
- ETV5 (ETS variant transcription factor 5)
- ACSL1 (acyl-CoA synthetase long chain family member 1)
- TBC1D31 (TBC1 domain family member 31)
- NEDD9 (neural precursor cell expressed, developmentally down-regulated 9)
- PLPP1 (phospholipid phosphatase 1)
- LIPF (lipase F, gastric type)
- EDEM1 (ER degradation enhancing alpha-mannosidase like protein 1)
- RASA4 (RAS p21 protein activator 4)
- CDC42 (cell division cycle 42)
- CCR6 (C-C motif chemokine receptor 6)
- TJP2 (tight junction protein 2)
- RADX (RPA1 related single stranded DNA binding protein, X-linked)
- SPACA9 (sperm acrosome associated 9)
- UIMC1 (ubiquitin interaction motif containing 1)
- FAT4 (FAT atypical cadherin 4)
- FOXJ1 (forkhead box J1)
- PSG7 (pregnancy specific beta-1-glycoprotein 7)
- SRPX (sushi repeat containing protein X-linked)
- TNKS2 (tankyrase 2)
- GKN1 (gastrokine 1)
- GARNL3 (GTPase activating Rap/RanGAP domain like 3)
- CORO7 (coronin 7)
- LRRC23 (leucine rich repeat containing 23)
- CSHL1 (chorionic somatomammotropin hormone like 1)
- DAAM2 (dishevelled associated activator of morphogenesis 2)
- RNH1 (ribonuclease/angiogenin inhibitor 1)
- MYOM2 (myomesin 2)
- NPHP4 (nephrocystin 4)
- FEV (FEV transcription factor, ETS family member)
- TRIM68 (tripartite motif containing 68)
- FA2H (fatty acid 2-hydroxylase)
- DAPK1 (death associated protein kinase 1)
- MYH1 (myosin heavy chain 1)
- ADAMTS7 (ADAM metallopeptidase with thrombospondin type 1 motif 7)
- ACACB (acetyl-CoA carboxylase beta)
- ZBBX (zinc finger B-box domain containing)
- DNAJB1 (DnaJ heat shock protein family (Hsp40) member B1)
- KPNA3 (karyopherin subunit alpha 3)
- PSG6 (pregnancy specific beta-1-glycoprotein 6)

Decreased expression (72):
- HSD17B10 (hydroxysteroid 17-beta dehydrogenase 10)
- HPRT1 (hypoxanthine phosphoribosyltransferase 1)
- CAMSAP2 (calmodulin regulated spectrin associated protein family member 2)
- MAP4K4 (mitogen-activated protein kinase kinase kinase kinase 4)
- PCDHA2 (protocadherin alpha 2)
- FOXN3-AS2 (FOXN3 antisense RNA 2)
- PLCB3 (phospholipase C beta 3)
- NECAB2 (N-terminal EF-hand calcium binding protein 2)
- PCDHB3 (protocadherin beta 3)
- APBB2 (amyloid beta precursor protein binding family B member 2)
- CDR1 (cerebellar degeneration related 1)
- TRHR (thyrotropin releasing hormone receptor)
- OSBPL10 (oxysterol binding protein like 10)
- CHRND (cholinergic receptor nicotinic delta subunit)
- PCDHGA10 (protocadherin gamma subfamily A, 10)
- XPNPEP1 (X-prolyl aminopeptidase 1)
- CSN3 (casein kappa)
- ALDH3A2 (aldehyde dehydrogenase 3 family member A2)
- GRHPR (glyoxylate and hydroxypyruvate reductase)
- CALB1 (calbindin 1)
- PWAR5 (Prader Willi/Angelman region RNA 5)
- ELP1 (elongator acetyltransferase complex subunit 1)
- RHBDL1 (rhomboid like 1)
- DNM3 (dynamin 3)
- SCGB1D1 (secretoglobin family 1D member 1)
- HSPA8 (heat shock protein family A (Hsp70) member 8)
- SHB (SH2 domain containing adaptor protein B)
- NDUFS6 (NADH:ubiquinone oxidoreductase subunit S6)
- NMU (neuromedin U)
- ST8SIA3 (ST8 alpha-N-acetyl-neuraminide alpha-2,8-sialyltransferase 3)
- ZBTB44 (zinc finger and BTB domain containing 44)
- CLDN7 (claudin 7)
- TLX1 (T cell leukemia homeobox 1)
- VSX1 (visual system homeobox 1)
- EIF4G1 (eukaryotic translation initiation factor 4 gamma 1)
- SCG5 (secretogranin V)
- RALYL (RALY RNA binding protein like)
- ZNF710 (zinc finger protein 710)
- GPATCH3 (G-patch domain containing 3)
- SNTG2 (syntrophin gamma 2)
- RGS13 (regulator of G protein signaling 13)
- RS1 (retinoschisin 1)
- ARHGAP35 (Rho GTPase activating protein 35)
- PPIA (peptidylprolyl isomerase A)
- CLASP2 (cytoplasmic linker associated protein 2)
- PCDHB13 (protocadherin beta 13)
- CCNK (cyclin K)
- SCAND1 (SCAN domain containing 1)
- MAP3K20 (mitogen-activated protein kinase kinase kinase 20)
- C1orf56 (chromosome 1 open reading frame 56)
- CAMK1 (calcium/calmodulin dependent protein kinase I)
- ZNF780B (zinc finger protein 780B)
- PCDHA3 (protocadherin alpha 3)
- AZGP1P1 (AZGP1 pseudogene 1)
- KCNH4 (potassium voltage-gated channel subfamily H member 4)
- SH3BP5 (SH3 domain binding protein 5)
- TDRKH (tudor and KH domain containing)
- G3BP1 (G3BP stress granule assembly factor 1)
- SYNDIG1 (synapse differentiation inducing 1)
- SLCO1B3 (solute carrier organic anion transporter family member 1B3)
- PCDHB11 (protocadherin beta 11)
- SPACA1 (sperm acrosome associated 1)
- LPO (lactoperoxidase)
- MEST (mesoderm specific transcript)
- WDR70 (WD repeat domain 70)
- PLEK2 (pleckstrin 2)
- DRICH1 (aspartate rich 1)
- PRLR (prolactin receptor)
- C5AR2 (complement C5a receptor 2)
- RPL11 (ribosomal protein L11)
- PRAMEF12 (PRAME family member 12)
- RARRES2 (retinoic acid receptor responder 2)
